Metoprolol
Homo sapiens, Enrichr library LINCS L1000 Chem Pert Consensus Sigs

Set type: genes differentially expressed after treatment with a drug or compound
Resource: https://maayanlab.cloud/sigcom-lincs/#/Download

Up-regulated or higher (245):
COBLL1 RMND5B HOXB6 NMU LEF1 DEGS1 USP7 ASNS PTPRZ1 PLAC8 THAP7 BANP CALML3 TXNDC9 PTP4A3 ATP6V1D POLR2I NCAM1 FIS1 HDAC9 ARL5A ENO2 UCP2 PPP1R13B ASPN
GEM EHBP1 MSMB TRIB3 NUSAP1 RRM2 RAD51AP1 GREB1 SCG5 MAPK1 RFX5 MYBL2 SPINK5 VPS37C MFAP5 ENOPH1 FOXM1 PSMD2 PIK3CD LSM5 MICAL2 MLF2 CNPY3 LYZ PSMD8
CNTNAP2 CCR2 LAMP5 ODC1 PCP4 MELK TUBA3D ADO RUFY3 MICU2 ALDH1A1 FLG CXCL14 TBC1D9 SPEN COL9A3 CTPS1 DTL TACC3 AGL PLXNC1 TM9SF3 FCMR PNKP SMTN
AKR1B10 PSMB5 CHD1L SLC46A3 CDC45 FGL2 ST14 C2CD5 E2F8 TMPO IMPA2 PHTF2 MRM2 POLR2E CWH43 CASP8 TIMP3 SPRR1B NELL2 PLEKHB2 ALDH3A1 ARPP19 TMEM255A ALDH2 SPON2
BLNK MCM5 FCER1A CD1E PTBP1 NAPA CALML5 PMM2 GNA11 PRKCZ INPP5A CASP3 EIF2AK1 VOPP1 FUT1 KRT6A MYO1D LSM4 CIT TPPP3 NPY1R DPT EIF3B PRC1 EFR3A
HOXC6 THBS2 GRB14 RBM26 FBLN1 LMNB2 GNAS ETNK1 REC8 DCLK1 PEG10 AP2S1 PDPK1 TMEM45A QPCT LIN28A PTGER3 BANK1 RTN1 LGALS3BP LGALS2 CLTB REEP1 MBP KRT16
TPD52 POP7 CALCA NFKB2 KRT75 MRPS2 ABHD3 SOX2 BICD2 NAV3 SCGN NEDD9 RUVBL1 POLG2 GAL IGHMBP2 SUPT16H RACGAP1 CD36 SNX10 KCNS3 KCNK3 UBL4A EGLN3 CCDC86
LTB BCAP31 ARID1A GPNMB CADM1 MAF FEN1 LRRC15 BPIFA1 CHST15 CA2 NEFM RANBP1 NVL EAPP CENPU BOP1 PRDX2 TESC ANKRD11 INPP4B RGS5 NSMAF NXN SPRY4
ZBED5 SLC19A2 GTSE1 SLC47A1 GDF15 RAD23A DNAJB6 GSE1 HLA-DOB HOXB2 PIEZO2 IDH3A ZBTB18 BMPR1A AQP3 DHDDS DLC1 CRLF1 NADK LBH CDS1 PGC PARP2 DNMT3B ARG2
HSPB8 PDGFRL ZNF217 RAB31 TMEM204 WASHC4 MAGEB2 COL6A2 PMF1 SMC1A UBE2N NR2F6 TOP2A PAFAH1B1 POLR3B NOP2 CDSN SETBP1 L1CAM SRM

Down-regulated or lower (249):
CAST, MMP1, RPS6KA2, GSDMB, DOK5, PTGER4, NMRK1, RNASE3, FGGY, HMOX1, RANBP9, IL17RB, CRABP1, CXCL6, SPRY2, FAM107A, AOX1, LTBP1, AKR1C3, BTG1, TXNIP, GABRP, IGFBP2, SLC22A4, PMP22,
AMACR, LGALS3, CXCL8, PRTN3, ADD3, MT1F, EFHD1, KCTD12, RARRES1, SLC7A11, HMGCS1, AUTS2, DMBT1, ATP2B1, ENC1, DDIT4, KRT81, MYB, CXCL12, IL7R, SEL1L3, KCNJ2, MSRA, HOXD1, EIF1AY,
HSP90AA1, ACOX2, LXN, PLG, RIN2, XPNPEP2, MXI1, MBD2, FAM171A1, GAS1, CPA3, AQP1, CXCL2, PNRC1, MMP3, SRGN, GRB7, ABCC3, TOR1A, ELANE, PLSCR4, EAF2, BMX, AQP9, RAP2A,
MCTP1, PPP1R16B, MT1E, ANPEP, BCL6, KCNN4, EHF, FABP1, IFI44L, MUC2, ALDH6A1, COLEC12, PDGFD, PADI2, SSBP2, SATB2, AK5, LMBRD1, ENPP4, NEBL, CXCL3, CEACAM6, ADAMTS1, KLHL24, MT1HL1,
DAB2, RAP1B, SLC25A37, BNIP3L, PDE4B, MAP1LC3B, ID1, OLR1, ERAP2, MT1H, CRYBG1, RCN1, BDH2, CD59, PDGFRA, MRPS16, WIPF2, HNMT, MPO, SRPX2, ITGB4, EPHB2, GPX2, S100A9, ARL6IP5,
NDUFB5, TREM1, NT5E, GLUL, ELF3, ADAM12, AREG, FBN1, IRS2, MAMLD1, CTSG, FPR1, TMEM59, SLC1A1, IL1R1, NPAS2, PFKFB3, SLC2A5, MECOM, STEAP1, HLA-DRA, MSL1, TLR4, METRN, SLC15A2,
SAT1, SLC14A1, CDK14, TP53I3, FGF2, LY75, PGAP3, ENPP2, GPR137B, PTX3, SLC39A8, IER5, DAZAP2, FXR1, PHIP, ID4, ORAI3, CDKN1A, MT1G, IKZF1, TFPI, EPS8, NOX1, S100P, PAPSS2,
THBS1, PF4, PLA2G2A, DPEP1, EREG, AK4, TPBG, SLC12A2, CXCL1, ATP1A1, HSPA5, EFCAB14, SLPI, CLU, HGF, LHFPL2, TMEM47, WIF1, DNMT3A, CRISP3, SAMSN1, EFEMP1, ZBTB38, FABP4, ZNF91,
TOMM20, ALDH1A3, AZU1, MMRN1, MET, PLXNB1, NFIB, LTBP2, CDH17, MT2A, FOS, OLFM4, CLDN7, ALOX5AP, FERMT1, SNCA, SERPINB1, TSPAN8, CCNG1, LAPTM5, SLC4A4, FTH1, VTCN1, PELI2, PLCB1,
WNT5A, MYLIP, KDM5D, KLF9, SPOCK1, MS4A4A, TOX, SMAD6, RHOBTB3, DLK1, ADIRF, EYA2, PPARG, FNDC3B, DDX3Y, GNG11, KRT20, ROBO1, MID1, ASS1, PTPRD, RNASE1, PDIA3, LCN2
